NFYC KD HUMAN GSE50588 CREEDSID GENE 2822 DOWN
Homo sapiens, ChEA3 benchmark signatures

Content: genes that go down after a single transcription factor is knocked out, knocked down or overexpressed (GEO study)

Genes (308):
ABCB7, ABHD6, ABRAXAS1, ACER3, ADM, ADORA1, AKIRIN1, ALPP, ANGPTL6, ANXA1, ARF3, ATP2C1, AVPR2, B3GNT2, B4GALT2, B4GALT7, BANP, BARD1, BBS7, BBX, BCL11A, BTG3, CALML4, CASP7, CCDC125,
CCDC200, CCDC88B, CCHCR1, CCNT2, CCR6, CD163L1, CD68, CEBPG, CEL, CEP19, CFDP1, CGAS, CHMP3, CHRNA5, CHUK, CLEC17A, CLOCK, CMKLR1, CMKLR2, CMSS1, CNST, COX19, CRAMP1, CREB1, CREBRF,
CRK, CRYM, CTU1, CYCSP52, DAPK1, DCLRE1C, DDIT4, DDX31, DDX51, DDX60, DHX9, DLX1, DMC1, DPY19L1, DPYD, DSCC1, DTWD2, DUSP15, DUSP22, DYRK2, EBF1, EDA2R, EDN1, EID2B, ELMOD3,
EMC1, EMG1, ERAP2, EXOC5, FAIM, FAM217B, FAR2, FARSB, FBXO21, FGD3, FGL2, FHL2, FKBP14, FKTN, GJC1, GOLGA6L6, GPAT3, GPR15, GPRC5C, GSX2, GUCY1B1, HEATR1, HOOK1, HSPA1B, IDI2,
IFIT1, IFIT3, IFITM3, IFNA2, IFRD2, IGSF8, IKZF2, IL18, INIP, INPP5K, INTS6, ISG15, ITIH5, JMJD1C, KCNH6, KCTD17, KCTD20, KCTD9, KDELR1, KIF22, KIFAP3, KLHL5, KLHL8, LEPROT, LIN52,
LINC01018, LIPG, LLGL1, LMNA, LMOD3, LNPK, LONP2, LPCAT1, LRBA, LSM3, LYRM2, MAP3K12, MARCHF6, MAT2A, MCM8, MCMDC2, MCOLN2, ME3, METTL5, MFSD12, MICB, MINDY1, MIR1267, MMD, MRPL41,
MX2, MZB1, N4BP2, NCK1, NCOA3, NCS1, NDE1, NDFIP2, NEDD4L, NEIL1, NETO2, NEUROG2, NFIB, NFYC, NKG7, NLRP8, NME2, NME6, NMT1, NPAT, NSG2, NTAQ1, NUCKS1, ORMDL3, OXTR,
PDCD2L, PDE4C, PFN4, PHF13, PKP4, PLIN5, PLK4, PLLP, PNPT1, POC5, POGLUT1, POLR2C, PPP1R11, PPP2R5D, PRDX5, PRR21, PTCD2, RAD54L2, RASSF6, RB1-DT, RBM12, REC8, RGS17, RHOQ, RIMKLA,
RNF145, RNF19A, RNY5, ROCK1, RPL11, RRAGA, RRP12, RRP9, RSAD2, RSPRY1, S100A4, S100A9, S100PBP, SAMD9, SDC1, SDHA, SEMA3E, SEMA4F, SERPIND1, SESTD1, SETDB1, SHPRH, SHROOM3, SHROOM4, SIRT6,
SKP2, SLC19A2, SLC35F6, SLC38A5, SLC44A4, SLC4A5, SLC50A1, SMIM13, SMIM3, SNN, SNORA24, SNORA3B, SNORA73B, SNORA84, SNORD100, SNORD12C, SNORD14A, SORL1, SPNS1, SPRY1, SQSTM1, STRN3, SULT1A1, SUV39H2, SUZ12,
SYNJ2BP, TAF15, TATDN2, THAP6, THG1L, TIMMDC1, TMA16, TMBIM1, TMEM150A, TMEM17, TNF, TNFAIP3, TNFRSF10B, TOP2A, TOX2, TRAFD1, TRIM25, TRIM4, TSLIG3C, UBE2J2, USP15, USP24, VKORC1L1, VOPP1, VPS13C,
VPS37C, WAPL, WDR75, XTBD1, YWHAB, YWHAE, ZBP1, ZBTB43, ZBTB48, ZC3H10, ZDHHC13, ZFC3H1, ZFP36L1, ZFYVE1, ZNF10, ZNF226, ZNF260, ZNF280C, ZNF394, ZNF503, ZNF549, ZNF577, ZNF641, ZNF652, ZNF681,
ZNF691, ZNF700, ZNF77, ZNF79, ZNF823, ZNF876P, ZNHIT2, ZSCAN9
